Ebf1 OE mouse GSE2192 sample 857
Mus musculus, Enrichr library Gene Perturbations from GEO

Study: GSE2192
Set type: genes differentially expressed after knockdown, knockout, mutation or overexpression of the named gene
Resource: http://www.ncbi.nlm.nih.gov/geo/

Up-regulated or higher (254):
4833439L19Rik, Acta2, Actb, Actr3, Adam23, Aebp1, Akap12, Angptl2, Ank3, Anxa5, Anxa6, Aqp1, Arf5, Arhgdia, Arl1, Atg4b, Atox1, Atp5k-ps1, Atp5mj, Atp5mk, Atp6v0c, Atp6v1e1, B2m, Banp, Basp1,
Bax, BC026585, Bgn, C1ra, C3, Ccl2, Ccl7, Ccn5, Cd34, Cd63, Cfl1, Ckap4, Cks1b, Cmtm3, Cnn3, Cog6, Col3a1, Col5a1, Col6a1, Col6a2, Col6a3, Copz2, Cox6c, Cox7c, Crtap,
Csf1, Cstb, Ctsa, Ctsd, Cyb5a, Cyp1b1, Dbi, Ddr2, Ddx17, Ddx39b, Dlk1, Dnajc9, Dpp7, Dscaml1, Eftud2, Emb, Emp3, Eno1b, Erdr1x, F3, Fam98a, Fbln2, Fgfr1, Fkbp1b, Fkbp8,
Fkbp9, Fstl1, Gaa, Gabarap, Gas5, Gas6, Gga2, Glmp, Gm10221, Gm10845, Gm15772, Gng10, Gng5, Grina, Gsn, Gsta4, H19, H2ac6, H2af-ps2, H3c11, Has2, Hif1a, Hk1, Hmox1, Hspe1,
Id1, Id2, Ier3, Ifi27, Ifitm3, Igdcc3, Igf2, Igsf8, Il1r1, Islr, Itm2b, Itm2c, Itpk1, Jak1, Jun, Junb, Kcnj9, Kdelr3, Kitl, Lama4, Lamp1, Lamp2, Laptm4a, Laptm4b, Ldha,
LOC674800, Lpl, Lsp1, Ltbr, Lxn, Ly6a, Ly6e, Maged2, Marcks, Med27, Meg3, Mmp14, Mrpl51, Mrtfa, Mt1, Mt2, Psap, Mtfr1l, Napa, Ndufa3, Ndufa5, Ndufv3, Nek6, Nop10, Npc2,
Nrbp1, Nudt4, Id3, Osmr, Oxct1, P4ha2, Pcdhga10, Pdcd4, Pfkl, Pgam1, Pgk1, Pgm2, Phlda3, Pla2g6, Plpp3, Plxnd1, Polr2l, Postn, Pptc7, Prdx1, Prdx4, Pkd2, Prl2c2, Prl2c3, Prnp,
Ptms, Ptn, Ptx3, Ralb, Ran, Rhoc, Rnf26, Rpl18, Rpl21, Rpl22l1, Rpl23a, Rpl27a, Rpl27a-ps4, Rpl34, Rpl36, Rpl36a, Rpl37, Rpl37a, Rpl7, Rplp1, Rps11, Rps13, Rps16-ps2, Rps17, Rps23,
Rps26, Rps27rt, Rps28, Rps3a1, Rps7, Rragc, Rrbp1, Rsrp1, S100a11, S100a4, Sat1, Sec13, Sec31a, Sec61g, Sem1, Serpinf1, Sfrp1, Sfrp2, Sgta, Shisa5, Shkbp1, Sipa1l2, Slc1a5, Smarcc1, Snai2,
Snrpd2, Snrpg, Snx3, Snx9, Sox4, Sparcl1, Sprr2g, Sprr2j-ps, Stmp1, Tcn2, Tcta, Tgif2, Timp3, Tnfrsf1a, Tspan4, Tuba1a, Tuba1b, Tubb2a, Txndc5, Tyms-ps, Ubb, Uqcrh, Vegfb, Vkorc1, Vwa7,
Zfp36l1, Zfp703, Zfr2, Zglp1

Down-regulated or lower (346):
2210419D22Rik, Aars1, Acadm, Ackr3, Aco2, Acot7, Actg1, Adh5, Ahcy, Ahnak, AI314180, Aimp1, Anp32b, Anxa1, Anxa2, Ap2m1, Ap3s1, App, Arl14ep, Arl6ip5, Arpc1b, Asns, Atf4, Atf5, Atg12,
Atp5f1a, Atp5f1c, Aup1, Avpi1, Bmi1, Btf3, Calu, Cavin2, Cavin3, Cbx6, Ccn2, Cct2, Cct4, Cd24a, Cd55, Cd81, Cdc37, Cdkn2c, Cdo1, Cdsn, Cebpb, Cenpb, Cited2, Clic1, Cnbp,
Cnn2, Col1a1, Col1a2, Col4a1, Col5a2, Col8a1, Comt, Cops6, Cox6a1, Cox7a2l, Cpe, Cpne1, Cpne3, Crabp1, Creb3l1, Cs, Csde1, Csrp2, Cst3, Scp2, Ctdsp2, Ctla2a, Ctnnb1, Cyb5r3, Cyba, Cyc1,
Cyp51, Cyth3, Dcn, Ddit3, Dlg1, Dnaaf10, Dnm1, Dynll1, Eef1a1, Eef1a2, Eef2, Eif1, Eif2a, Eif2s3x, Eif3c, Eif3d, Eif3g, Eif3l, Eif4b, Eif6, Eps8, Esd, Ets2, F2r, Fam107b,
Fam120a, Fbxl15, Fdft1, Fdps, Fdx1, Fn1, Foxg1, Frmd6, Fth1, Fzd2, Gapdh, Gars1, Gas2, Ghitm, Glg1, Gm11353, Gm11847, GM19491, Gm3724, Gm5643, Gnas, Gnb2, Gorasp2, Gpc1, Gpc4,
Gpi1, Gsto1, H1f0, H2az1, H3f3a, H3f3b, Hadh, Hcfc1r1, Hdac5, Hmga2, Hmgb1, Hmgn1, Hmgn2-ps1, Hnrnph1, Hnrnpl, Hnrnpm, Hprt1, Hsd17b10, Hsp90ab1, Hsp90b1, Hspa5, Hspa8, Hspa9, Hsph1, Iars1,
Idi1, Igf1r, Igfbp6, Igsf10, Il1rl1, Impdh2, Inpp5a, Iqgap1, Isg20, Jund, Kctd10, Klhl7, Lclat1, Lgals1, Lgals3, Lmna, Lox, Lpar1, Lrp1, Lta4h, Lum, Macf1, Maged1, Man2a1, Manf,
Map1lc3a, Marchf6, Mbnl1, Mdh2, Mela, Mfge8, Midn, Mrpl16, Msmo1, Msn, Mtch1, Mtss2, Mvd, Myl12a, Nap1l1, Nars1, Ncam1, Nckap1, Ndrg1, Drg1, Ndufs2, Nek7, Nfe2l1, Nfe2l2, Nfix, Nfkb2,
Nop53, Npm1, Nr2f1, Nsa2, Nsdhl, Nucleolin, Ociad1, Ocm, Ogn, Pabpc1, Papss1, Pck2, Pdgfra, Pdha1, Pdhb, Pdia3, Pdia4, Pdpn, Pfn1, Pgrmc1, Pla2g4a, Plec, Plk2, Plp2, Plpp1,
Pnp, Pnrc2, Polm, Ppp2r1a, Ppp2r5a, Prdx3, Prkacb, Prmt1, Prpf6, Psat1, Psd, Psma6, Psma7, Psmb7, Ptgfr, Ptgis, Lars1, Pttg1ip, Qars1, Rab18, Rabac1, Rac1, Rad21, Ramp3, Rarg,
Rbm3, Rbms2, Rbp1, Rdx, Retreg1, Rgs2, Rin2, Rnf11, Rnh1, Rpl10, Rpl10a, Rpl19, Rpl28, Rpl3, Rpl5, Rplp0, Rps18-ps6, Rps19, Rps2, Rps3, Rps6, Rpsa-ps10, Rsph3b, S100a6, S1pr3,
Sars1, Scarb1, Scd1, Scd2, Selenof, Selenot, Serinc3, Sgpp1, Slc12a2, Slc3a2, Slc7a5, Smarcd1, Smoc2, Snd1, Snhg1, Snrp1c-ps2, Acat2, Xdh, Sqle, Sqstm1, St6galnac6, Stip1, Stx2, Stx4a, Suclg2,
Sypl1, Taf10, Tbc1d1, Tbrg1, Tcea1, Thbs1, Thbs2, Thy1, Tinagl1, Tm7sf3, Tmed7, Top1, Tpm1, Tpt1, Trib3, Trim28, Tsc22d1, Tspan31, Tspo, Ttc33, Twist2, Txnip, Uba2, Ubc, Ube2m,
Ube2r2, Ube2s, Ubl3, Ugt1a10, Uqcc2, Uqcrc1, Uqcrc2, Vbp1, Vcan, Vegfd, Xbp1, Ybx1, Ybx3, Ywhaz, Zbed3, Zc3h14, Zfp362, Zfp36l2, Zfr
